# CRCGN012_HEPG2_24H:A20

Organism: Homo sapiens
Source: Harmonizome dataset Carcinogenome Chemical Perturbation Carcinogenicity Signatures
Set type: small molecule perturbation
Association: gene-small molecule perturbation associations by differential expression of gene following small molecule perturbation
Measurement: gene expression by L1000 assay

p-anisidine.hcl 19.7 um perturbation at 24 h in HEPG2 (Carcinogenome)

Increased expression (38):
- ADGRE5 (adhesion G protein-coupled receptor E5)
- ST3GAL5 (ST3 beta-galactoside alpha-2,3-sialyltransferase 5)
- RPL39L (ribosomal protein L39 like)
- LCN2 (lipocalin 2)
- MINDY1 (MINDY lysine 48 deubiquitinase 1)
- ABHD4 (abhydrolase domain containing 4, N-acyl phospholipase B)
- NR1H2 (nuclear receptor subfamily 1 group H member 2)
- CHMP6 (charged multivesicular body protein 6)
- INPP4B (inositol polyphosphate-4-phosphatase type II B)
- PMM2 (phosphomannomutase 2)
- SNAP25 (synaptosome associated protein 25)
- E2F2 (E2F transcription factor 2)
- LPAR2 (lysophosphatidic acid receptor 2)
- SMARCD2 (SWI/SNF related BAF chromatin remodeling complex subunit D2)
- CEBPD (CCAAT enhancer binding protein delta)
- IDE (insulin degrading enzyme)
- CCL2 (C-C motif chemokine ligand 2)
- GPATCH8 (G-patch domain containing 8)
- KCNK1 (potassium two pore domain channel subfamily K member 1)
- KDM5A (lysine demethylase 5A)
- TIAM1 (TIAM Rac1 associated GEF 1)
- IKBKE (inhibitor of nuclear factor kappa B kinase subunit epsilon)
- PAF1 (PAF1 component of Paf1/RNA polymerase II complex)
- HEBP1 (heme binding protein 1)
- EPHA3 (EPH receptor A3)
- ZDHHC18 (zDHHC palmitoyltransferase 18)
- ABCB6 (ATP binding cassette subfamily B member 6 (LAN blood group))
- NSDHL (NAD(P) dependent 3-beta-hydroxysteroid dehydrogenase NSDHL)
- KIAA1614 (KIAA1614)
- FSD1 (fibronectin type III and SPRY domain containing 1)
- CPEB1 (cytoplasmic polyadenylation element binding protein 1)
- DYRK3 (dual specificity tyrosine phosphorylation regulated kinase 3)
- MYOC (myocilin)
- SLC46A3 (solute carrier family 46 member 3)
- ITGA7 (integrin subunit alpha 7)
- TEX10 (testis expressed 10)
- SNTA1 (syntrophin alpha 1)
- CTSV (cathepsin V)

Decreased expression (23):
SMNDC1, TSPAN4, CDKN1B, HSD17B11, CCNB2, HERPUD1, CASP7, NT5DC2, RALA, MAPK13, TARBP1, MAP7, EGF, DHRS7, ADI1, HMGCS1, EIF5, NVL, MYL9, SELENBP1, PLEKHF2, RAI14, ZNF140
